Gene list: Loperamide (hydrochloride)_HT-29
Species: Homo sapiens
Database: Harmonizome dataset Tahoe Therapeutics Tahoe 100M Perturbation Atlas
Description: Loperamide (hydrochloride) perturbation in HT-29 cell line (Tahoe Therapeutics)
Set type: drug perturbation
Association: gene-drug perturbation associations by differential expression of gene following drug perturbation
Measurement: gene expression by RNA-seq

Increased expression (100):
FAM13A, PDIA3, GOLGA4, NUP58, LDHA, P4HA1, ESYT2, RNF145, KMT2C, KDM3A, HSPD1, RBPJ, BIRC6, MXI1, HNRNPR, LCORL, UBA2, HSP90AB1, SRP54, FAM162A, UBA6, KDM6A, DSTN, ERO1A, DDIT4,
SQLE, MLEC, HNRNPDL, HILPDA, FHIP1A, CCNY, KDM5B, HELZ, USP3, GRB10, PDS5B, TSC22D2, TOP2A, ZC3H15, KIF5B, TAF1D, GNPDA1, ATP1B1, PATL1, RPS2, VEGFA, MIER1, SUZ12, CYP51A1, PIAS1,
XPO1, ENO1, RALGPS2, MEMO1, GPBP1, RPS7, EIF3H, MIMS1, PPP1R15A, RBCK1, PIK3C2A, TMEM65, PGK1, TPD52, SEC63, NUB1, PRPF40A, SPAG9, CA12, KRT19, PDIA6, RNMT, ARID4B, TRPM7, RLF,
NAA16, PDE8A, ZDHHC20, UBR5, WDR45B, MAL2, HMGB2, CSTB, BBX, PTPRJ, ERRFI1, FXR1, S100A6, STARD4, RAD23B, PLEKHA7, RTN3, RPL10A, MSMO1, ARHGAP12, MGAT5, NUCKS1, PPA1, EIF4G1, KDM2A

Decreased expression (100):
TXNRD1, EXT1, ACTN4, LMO7, AHNAK, GAPDH, UBC, CD55, EZR, TPT1, TNFRSF21, ATXN1, SLC7A11, ACTG1, PABPC1, NSMCE2, TRAPPC9, KRT8, VCL, NFKBIZ, SMAD3, TMSB10, SLC45A4, MYO1E, CTNND1,
STK24, HSPA5, DST, PDIA4, TJP1, GCLC, BCL2L1, WWC1, ST3GAL1, GPRC5A, ADARB1, AGAP1, IMMP2L, EGR1, RAB7A, PDZD8, ANKRD12, RPS27A, PRKN, EEF2, GCNT3, ZBTB20, ETV6, RBM39, JUN,
AREG, ANKHD1, PATJ, TRIB1, SPRED2, TNFRSF10B, ZSWIM6, ANKRD11, FAT1, PDE4D, HDLBP, NECTIN2, SLC38A2, EXPH5, RPS24, SEPTIN9, RPS11, PTMA, SMYD3, FHL2, TMC5, CTNNA1, SAMD12, MCL1, SLC7A1,
RPLP1, TM4SF1, VMP1, LMNA, LATS2, LRBA, EIF4G3, N4BP2L2, MYO1D, TMTC2, RPL5, RPLP2, EIF4G2, YWHAZ, SMURF1, HUWE1, PLAUR, SPIDR, RPL9, PTPRK, LAMB3, ITPKC, MBNL1, NUP98, CYP3A5
